Organism: Homo sapiens
Source: Harmonizome dataset NIBR DRUG-seq U2OS MoA Box Gene Expression Profiles
Set type: drug perturbation
Association: gene-drug perturbation associations by differential expression of gene following drug perturbation
Measurement: gene expression by RNA-seq

Increased expression (2):
RPL31 NDUFS4

Set: BA-51-DL54_10uM
Dose=10uM, 6-Methyl-5-(2-(trifluoromethyl)phenyl)-1H-indazole, TRPA1 antagonist targeting TRPA1 (Novartis, 90645460)
Link: https://pubchem.ncbi.nlm.nih.gov/compound/90645460
